schizophrenia DOID-5419 human GSE12679 sample 767
Homo sapiens, Enrichr library Disease Perturbations from GEO

Study: GSE12679
Set type: genes differentially expressed in disease samples or models against controls
Resource: http://www.ncbi.nlm.nih.gov/geo/

Up-regulated or higher (285):
CRELD2, SCRIB, NUAK1, BRINP1, NEFH, NSRP1, SAT2, RASL10A, CETN2, GAPDHP62, LOC439911, SLIRP, OLFM3, LOC339988, PTEN, NCR3LG1, MAGEE1, HDHD2, FOXC1, ANKRD36, SCN3B, RAB2A, MRPL48, CENATAC, DAP3,
INA, SOX8, ELOVL4, ATAD1, GPD1L, SMIM3, LOC101928307, HSPA14, KLHL15, GLIS2, TULP3, IFFO1, ZNF791, SEC14L5, CNEP1R1, LRIF1, SH3GL2, LDHA, USP54, RPS16P5, MRPL57, KIF5C, RELN, ZNF420, NRBP2,
NOP58, ZNF32, FSTL5, LOC100506019, USP14, PTGES3, MAPK6, UROD, IL40, SNAP91, LOC101930071, RPS6KL1, MEF2C, SPHAR, KTN1, ATP1B1, SNX10, CAND2, VOPP1, ANKRD34C, SMIM10L2B, FOCAD, DDHD2, VPS11, PFKM,
HTR2A, GPRASP2, SLC9A6, ARMCX6, NSMCE1, MEIS2, BICRAL, CDO1, UBA52, DPP10-AS1, CABLES2, WASH7P, ABCG2, GRP, PNMA8A, C1orf122, UBE2QL1, BAIAP2-DT, CBLN2, C2CD2, TM9SF2, GIMAP7, ANAPC13, TIAM1, RAB40B,
RBFOX1, MAP3K4, TCEAL4, UHRF2, S100B, SCN2A, MLLT11, SATB1, PURG, GPR171, LOC100507557, TPST2, TSTD1, HEXB, XKR4, LRRC47, TMUB1, PCDHB5, INSM2, LOC653602, FGF13, MIR181A2HG, LOC648556, RITA1, SLITRK5,
NDUFA6, COL24A1, GAS2L1, ATP5F1B, PFN2, ISCU, A2M-AS1, ANP32B, MTFMT, ARMC1, KCNN2, CDH18, PDF, SRP19, RPL3, LOC100288009, GLT1D1, GLTP, PTS, UNC5A, GTPBP6, OFD1, EBPL, SLC12A5, GPR17,
ARMCX2, CSRP2, ATP5F1A, SV2A, PIR, CT45A1, NBL1, GDA, GOLT1B, ZMPSTE24, CCNB1IP1, NPIPB5, RRP36, TMED10, RASD1, KMT2E, LOC389765, ZNF23, GABRB1, NAP1L3, DYNC1I1, ERC2, LOC100288310, CHRDL1, CALB1,
SLC16A14, TPRG1L, KISS1R, ZDHHC11, PCDHB16, PSMD6-AS2, KCNT2, PJA2, LOC100505656, FAM171A1, GTF3A, HERC2P9, LOC100505759, GPATCH1, ERMARD, RAB11A, OAT, MTERF3, P2RY14, RASSF3, BEX1, CDK2AP1, EIF2D, SNURF, LMO2,
PPP1R13B, MSRA, PCDH9, TMEM69, CYFIP1, AKR1B1, SHLD2, VPS51, PPL, CELF5, LOC100190986, CHKB-CPT1B, TST, LRP1B, ITGB3BP, ITPR1-DT, MKRN1, ACAA1, SLC35A1, FKBP1B, RPL37A, CAMK1D, CLDN5, LOC220729, PIN4,
LIN7B, CERS1, ANKMY2, SLC39A10, TAFA1, PLEKHH1, TBCK, TMEM184C, ZRANB2, AP3S1, FRMD5, ANKRD33B, CREG2, EEF1G, DROSHA, ANKRD46, LHFPL3, ENTPD6, CNTN3, HEY1, MXI1, CADPS2, COL16A1, TRIM73, UBAP2,
RNF175, ATL1, WDR13, RAPGEF4-AS1, KCNJ4, ROBO1, CACNA2D3, EOMES, FAM8A1, FAM169A, GABRA1, LOC90784, MYL6B, CIAO2A, CAMK2N1, LINC00623, NPY, TERF1, ARPC2, MORC2, ANKRD20A9P, ZNF410, STIMATE, RUNDC3B, UBE2E2,
ZNF329, PRAG1, FEZ2, MICU2, RAB10, RNF182, PRKAR2B, VSNL1, TRIAP1, SYT1

Down-regulated or lower (315):
ACKR3, ACOT9, ACSBG1, ADA, ADAMTS1, ADCY4, AHCTF1, AKR7A2, ALMS1-IT1, ANKRD27, APLNR, ARHGAP45, ARL17B, ARL5A, ASAH2B, BAMBI, BCLAF3, BDKRB2, BID, BTAF1, BTBD1, C11orf96, C1R, C21orf91, C2CD5,
CA2, CARD6, CASP4, CBR3, CCL8, CCN1, CCNG1, CD63, CD83, CDR2, CEBPD, CFAP20, CFC1, CH25H, CHSY3, CHURC1, CLGN, CMPK2, CNDP1, COL4A1, COL9A2, COPG2IT1, COX7A1, CRIM1, CRIPTO3,
CRNDE, CRY1, CSF2RB, CSF3, CTSH, CTSS, CXCL1, CXCL10, CXCL11, CXCL8, CXCL9, CYTOR, DDX1, DDX21, DDX47, DEMA1, DGKD, DIPK1A, DNAJC1, DPM1, DPPA3, DUSP28, DYNLL2, DYNLT2B, ELAVL2,
ELOVL7, EVI2A, EXOSC8, F11R, F13A1, FAM13B, FAM177A1, FLJ23865, FYTTD1, GADD45B, GAR1, GARRE1, GBE1, GBP1, GBP2, GBP3, GCH1, GEN1, GFOD1, GLYR1, GNAZ, GNB4, GSDMD, GYG1, H2BC21,
H3-3B, H4C3, HBA1, HBB, HBD, HBG2, HERC5, HIF1A, HLA-A, HLA-B, HLA-C, HLA-DPA1, HMGN3, HSD17B8, HSPA1A, HSPA1B, HSPA2, ICE1, ID2B, IER2, IER3, IFI44, IFIT3, IFIT5, IFITM1,
IGDCC4, IL15RA, IL6, INTS5, IPCEF1, IRF1, IRF7, ISG15, ISG20, ITGAV, JUN, JUNB, KANK4, KCNS2, KLF4, KLHDC8B, KLHL21, KLHL32, KRT10-AS1, LAMB2, LAP3, LBR, LGALS1, LINC00592, LINC01003,
LINC01305, LINC01551, LINC03122, LOC100130987, LOC100131262, LOC100133130, LOC100288911, LOC100288985, LOC100289049, LOC100505584, LOC101928134, LOC153682, LOC200609, LOC283516, LOC284630, LOC285074, LOC728073, LRRC3B, LRRC57, LSM14A, LYRM1, MAFF, MAML2, MARCHF11, MCU,
MEIS3P1, MFSD1, MGST2, MICA, MIR155HG, MOSMO, MRPL33, MRPL53, MRPS7, MSN, MT-ND6, MT1E, MT1F, MT1H, MT1HL1, MT1X, MT2A, MTFP1, MTHFD2, MX1, MYL12A, NAMPT, NANOG, NEAT1, NELFE,
NFKBIZ, NHP2, NIBAN1, NID2, NIPSNAP3A, NKIRAS1, NLRC5, NOB1, NOSIP, NUDT15, OR7D2, PCDHB7, PDHX, PHGDH, PIK3C2B, PIP4K2C, PLAAT1, PLS3, PLSCR1, PMS2P5, PNPLA8, POC1B, PPIC, PPP4R1, PRR34-AS1,
PRRT3, PSMB8, PSMB9, PUDP, PUS7, RAB13, RABAC1, RAD21, RAD21-AS1, RAP1B, RBCK1, RBPMS2, RGL1, RGS2, RHCE, RNF139, RNF32-DT, RPL13P5, RPL22L1, RPL36AL, RPS3, RRM1, RSPH1, RTP4, S1PR3,
SAMD9L, SAMHD1, SAT1, SDHAP2, SEC13, SEC23B, SEC24B, SEPTIN10, SERINC5, SERPINA3, SERTAD1, SFN, SHOX, SLC22A5, SLC25A25-AS1, SLC36A4, SLCO1C1, SMCO4, SMIM17, SNAP29, SNRPG, SOCS3, SOD2, SPA17, SPIN4,
SPPL2A, SQOR, SS18L2, STYK1, SYCE1L, TAL2, TBCCD1, TCIRG1, TENM2, TEX10, TGFBI, THBS2, TIFA, TIPE1, TMEM258, TNFAIP3, TNFSF10, TOGARAM1, TOX3, TP53TG3B, TRAM1L1, TRIM22, TRIM68, TSG101, TTC19,
TTC4, TUBB6, UBE2A, UBXN7, UFSP2, VCAM1, VPS37A, VPS4B, WARS1, ZC3HAV1, ZMAT2, ZNF239, ZNF35, ZNG1A, ZSCAN16
